# CPC009 PC3 6H-5-nonyloxytryptamine-10.0

Organism: Homo sapiens
Source: Enrichr library LINCS L1000 Chem Pert
Set type: genes differentially expressed after treatment with a drug or compound
Resource: https://clue.io/

Up-regulated or higher (35):
- ABL1 (ABL proto-oncogene 1, non-receptor tyrosine kinase)
- ADH5 (alcohol dehydrogenase 5 (class III), chi polypeptide)
- ALDH9A1 (aldehyde dehydrogenase 9 family member A1)
- AMZ2 (archaelysin family metallopeptidase 2)
- ARHGAP22 (Rho GTPase activating protein 22)
- ARHGAP28 (Rho GTPase activating protein 28)
- BATF (basic leucine zipper ATF-like transcription factor)
- BET1 (Bet1 golgi vesicular membrane trafficking protein)
- CA12 (carbonic anhydrase 12)
- CACYBP (calcyclin binding protein)
- CASP10 (caspase 10)
- CBFA2T2 (CBFA2/RUNX1 partner transcriptional co-repressor 2)
- CCDC144A (coiled-coil domain containing 144A)
- CDC14B (cell division cycle 14B)
- CFAP45 (cilia and flagella associated protein 45)
- CIZ1 (CDKN1A interacting zinc finger protein 1)
- CLTA (clathrin light chain A)
- CYLD (CYLD lysine 63 deubiquitinase)
- DAG1 (dystroglycan 1)
- DLGAP4 (DLG associated protein 4)
- DNAI2 (dynein axonemal intermediate chain 2)
- DNAJB4 (DnaJ heat shock protein family (Hsp40) member B4)
- DSG2 (desmoglein 2)
- DUSP7 (dual specificity phosphatase 7)
- FBXL6 (F-box and leucine rich repeat protein 6)
- HSPG2 (heparan sulfate proteoglycan 2)
- IPO7 (importin 7)
- LOXL1 (lysyl oxidase like 1)
- NAXD (NAD(P)HX dehydratase)
- NEUROG3 (neurogenin 3)
- NOTCH1 (notch receptor 1)
- NR0B1 (nuclear receptor subfamily 0 group B member 1)
- NR0B2 (nuclear receptor subfamily 0 group B member 2)
- SMC1A (structural maintenance of chromosomes 1A)
- TSPAN3 (tetraspanin 3)

Down-regulated or lower (14):
ITGB5, CDKN1C, ADK, CSGALNACT2, ITGB6, ERBIN, HLA-DMA, ERG, ACSBG1, CTTN, LINC01565, ARTN, PPFIBP2, FUBP1
